# CPC006 SNUC5 6H-phorbol-12-myristate-13-acetate (pma)-10.0

Organism: Homo sapiens
Source: Enrichr library LINCS L1000 Chem Pert
Set type: genes differentially expressed after treatment with a drug or compound
Resource: https://clue.io/

Up-regulated or higher (96):
- ARMH3 (armadillo like helical domain containing 3)
- DSG2 (desmoglein 2)
- CEP72 (centrosomal protein 72)
- HAVCR1 (hepatitis A virus cellular receptor 1)
- ILK (integrin linked kinase)
- FDFT1 (farnesyl-diphosphate farnesyltransferase 1)
- DKK3 (dickkopf Wnt signaling pathway inhibitor 3)
- CLDN7 (claudin 7)
- ADCYAP1 (adenylate cyclase activating polypeptide 1)
- DHRS7 (dehydrogenase/reductase 7)
- MYG1 (MYG1 exonuclease)
- B4GALT4 (beta-1,4-galactosyltransferase 4)
- VAV3 (vav guanine nucleotide exchange factor 3)
- AGO2 (argonaute RISC catalytic component 2)
- EIF4EBP2 (eukaryotic translation initiation factor 4E binding protein 2)
- DLEC1 (DLEC1 cilia and flagella associated protein)
- ATG9A (autophagy related 9A)
- DNAH2 (dynein axonemal heavy chain 2)
- KIF5C (kinesin family member 5C)
- PPIL2 (peptidylprolyl isomerase like 2)
- CNPY2 (canopy FGF signaling regulator 2)
- CREB3L1 (cAMP responsive element binding protein 3 like 1)
- EPHA3 (EPH receptor A3)
- COPZ2 (coat protein complex I subunit zeta 2)
- LAMB4 (laminin subunit beta 4)
- ATP2C1 (ATPase secretory pathway Ca2+ transporting 1)
- FZD1 (frizzled class receptor 1)
- AQP1 (aquaporin 1 (Colton blood group))
- UTP14A (UTP14A small subunit processome component)
- EHMT1 (euchromatic histone lysine methyltransferase 1)
- SYNGR3 (synaptogyrin 3)
- BCR (BCR activator of RhoGEF and GTPase)
- CCL5 (C-C motif chemokine ligand 5)
- CRLF2 (cytokine receptor like factor 2)
- CFH (complement factor H)
- CHMP1B (charged multivesicular body protein 1B)
- TMCO1 (transmembrane and coiled-coil domains 1)
- ITGA2B (integrin subunit alpha 2b)
- CCND1 (cyclin D1)
- CD40 (CD40 molecule)
- DPM2 (dolichyl-phosphate mannosyltransferase subunit 2, regulatory)
- APOO (apolipoprotein O)
- BCL10 (BCL10 immune signaling adaptor)
- CCDC106 (coiled-coil domain containing 106)
- ADH1B (alcohol dehydrogenase 1B (class I), beta polypeptide)
- SMC1A (structural maintenance of chromosomes 1A)
- ATP11A (ATPase phospholipid transporting 11A)
- EZH1 (enhancer of zeste 1 polycomb repressive complex 2 subunit)
- CBX3 (chromobox 3)
- KRT12 (keratin 12)
- POLE2 (DNA polymerase epsilon 2, accessory subunit)
- C5 (complement C5)
- BTG3 (BTG anti-proliferation factor 3)
- CALM1 (calmodulin 1)
- RAC2 (Rac family small GTPase 2)
- CERS4 (ceramide synthase 4)
- APOE (apolipoprotein E)
- GBX2 (gastrulation brain homeobox 2)
- CNTN1 (contactin 1)
- SYK (spleen associated tyrosine kinase)
- NOP14-AS1 (NOP14 antisense RNA 1)
- ARID5B (AT-rich interaction domain 5B)
- HLF (HLF transcription factor, PAR bZIP family member)
- CYP2J2 (cytochrome P450 family 2 subfamily J member 2)
- EZH2 (enhancer of zeste 2 polycomb repressive complex 2 subunit)
- ARG2 (arginase 2)
- CCDC144A (coiled-coil domain containing 144A)
- CBX8 (chromobox 8)
- RAP1GAP (RAP1 GTPase activating protein)
- CACNA1D (calcium voltage-gated channel subunit alpha1 D)
- APEH (acylaminoacyl-peptide hydrolase)
- PTK2B (protein tyrosine kinase 2 beta)
- EMC7 (ER membrane protein complex subunit 7)
- CARMIL1 (capping protein regulator and myosin 1 linker 1)
- GLRX3 (glutaredoxin 3)
- RAD51C (RAD51 paralog C)
- CDC40 (cell division cycle 40)
- ZNF768 (zinc finger protein 768)
- ARHGEF3 (Rho guanine nucleotide exchange factor 3)
- SH3BP5 (SH3 domain binding protein 5)
- PLS1 (plastin 1)
- TP53 (tumor protein p53)
- CCR9 (C-C motif chemokine receptor 9)
- DTNA (dystrobrevin alpha)
- COL1A1 (collagen type I alpha 1 chain)
- NOSIP (nitric oxide synthase interacting protein)
- KIF2C (kinesin family member 2C)
- PHKB (phosphorylase kinase regulatory subunit beta)
- ATXN10 (ataxin 10)
- ADAM10 (ADAM metallopeptidase domain 10)
- FSCN1 (fascin actin-bundling protein 1)
- IL4R (interleukin 4 receptor)
- INTS3 (integrator complex subunit 3)
- CROCC (ciliary rootlet coiled-coil, rootletin)
- EIF4E (eukaryotic translation initiation factor 4E)
- EIF4E2 (eukaryotic translation initiation factor 4E family member 2)

Down-regulated or lower (62):
CXCR3 H2BC8 CALCRL CTSE WASF3 BTN3A3 POP4 ARSD DHX38 ASGR2 MYO1F WSB1 TJP1 LRRC41 MSX1 CD7 COIL PRMT8 VIPAS39 AVEN RREB1 RBCK1 CTTN ITPR1 COCH
JMJD7 PTPN21 IDH3A CYP2E1 NPEPL1 CUL9 STX4 LDHC PCM1 APOC4 P2RY14 CASKIN2 P2RY2 FZR1 BRCA2 LOC100505650 ITFG1 AMOT TP53BP1 COL10A1 BCAR3 FUT6 IL16 RPA1 ADK
ACSBG1 MPP3 PMS2P5 TCP10L3 SLC26A1 ZNRF4 NRP1 EPB41L1 BAD ANGPT2 NR4A3 REEP4
